Set: Proteogenomics Vast Tumor-Specific Antigens GSE131880 1
Species: Homo sapiens
Database: Enrichr library RNAseq Automatic GEO Signatures Human
Study: GSE131880
Set type: genes differentially expressed between conditions of a GEO RNA-seq study

Up-regulated or higher (250):
ABCB10, ABCC4, ABHD17C, AC009950.1, AC013461.1, AC107983.4, ACAT1, ACSS3, ADSS2, AGGF1, AGGF1P2, AGPAT5, ANKRD46, AP000936.1, AP003419.11, AP3M2, AQP4, ARL2BP, ARL5A, ARMC1, ARMC10, ARSD, ATP5PF, B3GALNT1, BAG4,
BBS10, BCCIP, BET1, BMI1, BORCS7, BRF2, C17orf58, C1QBP, CAAP1, CCDC112, CCDC117, CCDC25, CCDC34, CCT8, CFAP36, CGREF1, CHMP5, CIAO2A, CIBAR1, CLNS1A, CLTRN, CMTM8, CNIH1, CNOT7, COA6,
COMMD6, COX20, COXFA4, CPNE3, CTC-451P13.1, DCAF10, DEFB1, DHRS4L2, DHX33, DNAAF10, DNAJC25-GNG10, DPY19L4, DUT, EEF1AKMT1, EIF1AX, EIF3M, ERICH2, ERLIN2, ESF1, ESM1, ETFRF1, ETNK1, FAM167A, FAM3C, FBXO21,
FCF1P2, FZD3, GALNT11, GATM, GET1, GMCL1, GMPR, GNG10, GNPAT, GPN3, GS1-304P7.1, GSR, GXYLT1, H3-3A, H3P16, HDDC2, HDHD2, HINT1, HOXC4, HPF1, IAH1, IARS2, IER3IP1, IL17D, INO80B-WBP1,
INTS13, JTB, KBTBD6, KBTBD7, KRCC1, LEF1, LMBR1, LRRC75A, LRRCC1, LSM1, LSM5, LSM7, LTAP1, LYPD1, LYPLA1, LYRM1, LYSMD1, MC4R, MCMBP, MDH2, MFAP1, MICU2, MPHOSPH10, MRPL24, MRPS33,
MRPS35, MRPS6, MSANTD4, MZT1, NAXE, NDUFA5, NIFK, NIPSNAP2, NKAPD1, NSG1, NUCKS1, PAIP2B, PDCD5, PEBP1, PELP1, PGRMC1, PIP4P2, PLPBP, PMPCB, PPP1R14C, PPP2CB, PRDX3, PRDX4, PTGES3, PTMA,
PYCR2, RAB18, RALA, RBIS, RCN1, RCN2, RHEB, RO60, RP11-1018J11.1, RP11-401E5.2, RP11-452N17.1, RP11-501C14.9, RP11-543P15.1, RP11-641D5.1, RP13-258O15.1, RP13-585F24.1, RP3-423B22.5, RP4-706A16.3, RPAP3, RPL21P120, RPL23AP2, RPL35, RPL35P5, RPL39, RPL3P4,
RPL4P4, RPL4P5, RPL5, RPL7, RPL7P23, RPS20P14, RPS4XP7, RPS6, RPS7P1, RPS8, RRP15, RSBN1L, SAT2, SCAMP1, SCD5, SHMT2, SINHCAF, SLAMF9, SLC30A5, SLC7A2, SMARCD3, SMC3, SMIM15, SMIM19, SNRPD2,
SNRPE, SPART, SPCS1, SPP1, SPR, SPTSSA, SREK1IP1, SRP9, SRR, SSRP1, STOX1, STX6, SYPL1, TBCA, TBL2, TCAF1, TCEA3, TERF1, THAP1, THNSL1, TMED2, TMEM216, TMEM245, TMEM263, TMEM70,
TMSB4XP4, TP53, TPRKB, TRIM13, TRMT1L, TSLIG3B, TSNAX, TSPAN3, TUSC3, TWF1, TWSG1, UBE2V2, WIPF3, YEATS4, YWHAE, ZBED8L, ZC3H8, ZCCHC10, ZCRB1, ZDHHC2, ZFAND1, ZNF232, ZNF273, ZNF420, ZNF770

Down-regulated or lower (250):
AACSP1 ABCC5 AC002400.1 AC002543.2 AC004893.10 AC011330.5 AC018638.1 AC090094.1 AC092881.1 ACAP3 ADAMTS14 ADAMTS9 ADGRD1 ADM5 ADRA1A AF011889.5 AL590762.11 ALDH1A3 ALPK2 ANGPTL7 AP000347.2 AP000925.2 AP002884.2 AQP7P1 ARAP2
ARMCX4 ATP5PDP4 ATP6V0E1P1 AURKAP1 B4GALNT2 BCL2L2-PABPN1 BDKRB1 BEST1 BRINP2 BTAF1 C11orf91 CALM2P2 CASTOR2 CCN3 CCNL1 CD248 CH17-472G23.4 CIMIP2A CLCN6 CLSTN3 COL6A4P2 CPA4 CSRNP1 CT45A10 CYP4F12
DAB1 DDX11L9 DENND3 DGKQ DHRS9 DNAJC19P5 DNHD1 DPYS EBLN2 ELOCP19 EMP1 EPGN F3 FADS3 FAM217A FAM241A FAM3C2P FBXW4P1 FERP1 FLNA FLNC FOSL1 FOSL2 FP325317.1 GABRR2
GCNT7 GCSAM GCSAML GPBAR1 GPR15LG GPRC5A GRIN2C GRIP2 GTF3C1 H2AC17 H2AC7 H2BC7 H4C5 HAS1 HCFC1 HCG4P5 HMCN2 HNRNPA1P49 HNRNPA1P68 HSD3B2 HSPA7 HSPE1P26 IL13RA2 IL33R IL6
INSL6 KAAG1 KCNA1 KCP KCTD4 KDM6B KIF25 KLF4 KLF6 KLF7 LAMB2 LDHAL6B LDLR LINC01347 LRRC70 LY6G5B MALL MAPK6P3 MAPK8IP3 MARK2P8 MASP2 MICAL1 MRPS18AP1 MT-ND4L MTATP6P1
MTCO1P11 MTHFR MTND1P9 MUC21 NHSL1 NKTR NNAT NOMO3 NPM1P26 NRSN1 OSR1 PCSK7 PDLIM7 PER1 PHB1P9 PI4KAP2 PIEZO2 PIGG PIGHP1 PKD1P1 PLA2G2A PLAC9 PLCG2 PLEC PLEKHG2
PLEKHM1P1 PLLP PNPLA7 POM121B PPEF2 PPP1R26P1 PRDX3P1 PRG4 PRMT1P1 PRSS53 PSMD10P1 PTGER3 PTGIS QRSL1P3 RAB11FIP1P1 RALGAPA1P1 RAPGEF2 RAPH1 RGL4 RGPD8 RIPOR3 RLIMP1 RP1-168P16.3 RP1-179N16.3 RP1-37M3.8
RP11-109N23.5 RP11-10L12.2 RP11-15J10.8 RP11-176H8.1 RP11-17M15.2 RP11-188C12.2 RP11-201O14.1 RP11-206L10.2 RP11-211G3.2 RP11-212D19.4 RP11-219A15.1 RP11-236F9.2 RP11-274B21.1 RP11-275F13.3 RP11-289A15.1 RP11-314N13.10 RP11-317B17.4 RP11-347C12.1 RP11-381O7.3 RP11-473O4.1 RP11-574E24.3 RP11-589M4.4 RP11-631M6.3 RP11-717K11.2 RP11-745A24.1
RP11-792A8.3 RP11-958N24.1 RP13-401N8.3 RP3-425C14.6 RP3-522J7.5 RP4-814D15.1 RP5-1049G16.4 RPS16P5 RPS6KL1 RTEL1-TNFRSF6B SDC3 SEC31B SENP3-EIF4A1 SERPINB2 SERPINB7 SERPINE1 SH3TC1 SKINT1L SKOR2 SLC25A25 SLC5A9 SLC7A6 SLC9A2 SMG1P1 SMG1P4
SMIM35 SNPH SRRM2 STX16-NPEPL1 TATDN2P2 TERB2 TMCC3 TMPPE TNK2 TNRC18P1 TP53INP2 TRIB1 TSPYL2 TTN TUBB1 TUBGCP6 TULP2 TYRO3P UBE2FP1 VPS37B WASH5P XIRP1 XXBAC-BPG246D15.9 ZNF460 ZNF8-ERVK3-1
